Set: BRD-K76114616
Species: Homo sapiens
Database: Harmonizome dataset LINCS L1000 CMAP Chemical Perturbation Consensus Signatures
Set type: small molecule perturbation
Association: gene-small molecule associations by differential expression of gene following small molecule perturbation
Measurement: gene expression by L1000 assay

Increased expression (203):
ZCCHC4, SKP2, ARMC1, RAD54B, INTS13, PTPRD, ZWILCH, LARS1, OAS1, NUBPL, MLH3, CNOT7, PLS1, PMS1, BTBD1, FASTKD1, LDAH, C9orf40, WDR76, RPE, AGPAT5, VPS13A, RAD52, C1QTNF3, MRPL39,
ABCB1, WASF3, TEFM, TIGAR, DET1, HEATR3, PFDN1, MORF4L1, MINDY2, SEPTIN8, ATAD2, NDUFB3, EFR3A, XRCC4, CNTLN, MRPL36, SMIM8, TUBD1, PURA, AASS, E2F8, MFF, TIPIN, EXO1, EXOG,
PALS1, SDHAF3, TSPAN12, SLC25A37, PTCD3, THAP11, PCLAF, NDUFAF7, PRIM2, ZNF711, ACADM, BRCA1, ERCC4, CHRNA5, ARMC8, PLIN4, SATB2, COX11, NUP37, ARGLU1, MACIR, OIP5, FER, SNHG20, DUT,
CSTF3, PTGDR2, PPM1A, TRA2A, AMD1, PLN, SNRPA1, CHP2, PUM2, ZBTB25, STRN3, MAT2B, GNAQ, NTAQ1, UGT2A3, TUBGCP4, ST20, PDSS1, DLD, RNF128, ABHD18, TCFL5, DLAT, TSFM, MTMR9,
DTWD1, RANBP6, PPP2R2B, MRPL42, C8orf44, HELLS, RAB23, POLE2, ATP5F1C, DDX46, CEP83, ECHDC1, IDH3A, GRSF1, OSGEPL1, EPN3, RABEPK, MEIS2, PAWR, DSCC1, GIPC2, PDE4D, MRPS11, CEP290, DHRS7B,
TEK, NUDT6, NEIL3, DNAAF2, ZBED8, HTR2B, ATP5MC3, FERRY3, ACSBG1, SETD3, ATP5F1A, SLC4A4, NDUFAF4, KIF20B, USP8, ACYP1, TUBGCP5, NHERF4, GALK2, MYO5C, PARG, PMFBP1, SYNJ2BP, ACP6, ZBTB1,
DCK, PUDP, HOXA10, PRIM1, RNASEH2B, UNC5B, HSD3B2, MXRA8, LCP2, MRPL57, SDHD, ERGIC2, ANKRD46, PRR5L, MRPL46, SGPP1, HDGFL3, ARHGAP15, CWH43, MELK, MSH3, ZNF271P, ARL5A, KCNJ8, SESN1,
LRRC19, PHF20L1, SUCLG2, MINDY3, RB1, TXNDC15, MRPL52, MCM10, KRT10, CRYBG3, ALDH1B1, IREB2, SLC25A17, KLK1, TBC1D31, ZNF22, WWOX, RAD51, LEPROT, MTF2, RSAD2, RMI1, PCNP, GAB1, SIRPB1,
GREM1, GTF3A, ATP10B

Decreased expression (179):
TIMP1, KAT5, SART1, RELA, SLC2A6, SREBF2, BCKDHA, TCEA2, WDR13, GNL2, RRBP1, CYTH2, NUPR1, ARAF, SF3B2, PLAAT1, SQSTM1, SPAG7, TFE3, SPTLC2, IL23A, PRAF2, TCF25, ACADVL, CDK16,
CCDC22, TOM1, HSPB3, SARS1, CBS, EFHD1, NUDC, AZGP1, EEF1A2, PLP2, RBM10, GPKOW, EDC4, YIPF3, WDR45, CCS, FLII, TLE3, PELP1, PTHLH, NFE2L1, AP5Z1, GABBR2, GBF1, PVR,
ZFP36, HMGCL, AP2A2, SNED1, G6PD, GOLGA3, ZNF408, PTPN6, DHX8, GOLGB1, IFT122, CARS1, BAG6, NPC1, PLA1A, TSC22D3, RXRB, PYGB, PEA15, ISYNA1, MMP15, NFIL3, SRPX, DHX38, ZXDC,
SDC4, CLASRP, PRKAB1, TBCB, DPP3, FUS, IGFBP2, TMEM214, CHERP, TNFRSF1B, C1QL1, CUL7, STEAP3, EIF2B5, HCFC1, ARHGEF2, HLA-B, CTC1, KLHL36, ABCF1, IGFBP6, SYT13, LRP4, TMEM8B, MLPH,
NUCB1, VAC14, ABLIM3, TPP1, TFIP11, WDR46, NISCH, PEF1, MVP, ITGA5, GPR107, CD63, STX4, VWF, NFIX, PRCC, GTF2H4, ZNF274, FTH1, RRP8, EMP1, NFATC1, PXN, YARS1, AUP1,
FXYD5, STUM, MAP1S, MUC1, CRYM, CLIP2, TRAPPC6A, STAT6, TCIRG1, TSC2, CKMT2, DNASE1L1, SEL1L3, FTSJ1, MMP10, PRR14, FOSB, CNKSR1, PTPRU, DDAH2, NCBP2, PARL, KCNG1, SETX, PORCN,
CYP26A1, TESK1, ASCC2, SIPA1, ATP6V0A4, GMIP, MID1IP1, AP1G2, ERCC5, PLOD3, MMP19, MYL2, XBP1, DCPS, SH3BGRL3, HABP2, RALGDS, CEP131, GBA1LP, SUSD4, SEC16A, PSMD2, MIER2, DYNC1H1, PER1,
AVPR1A, TNNT1, FAM131A, SELENBP1
